Gene list: CPC005 HCC515 6H-bibu 1361 dihydrochloride-10.0
Species: Homo sapiens
Database: Enrichr library LINCS L1000 Chem Pert
Set type: genes differentially expressed after treatment with a drug or compound
Resource: https://clue.io/

Up-regulated or higher (87):
- ABCC8 (ATP binding cassette subfamily C member 8)
- ABR (ABR activator of RhoGEF and GTPase)
- ACSF2 (acyl-CoA synthetase family member 2)
- ACSL1 (acyl-CoA synthetase long chain family member 1)
- ADAM17 (ADAM metallopeptidase domain 17)
- ADCY9 (adenylate cyclase 9)
- ADCYAP1 (adenylate cyclase activating polypeptide 1)
- AGPAT5 (1-acylglycerol-3-phosphate O-acyltransferase 5)
- AMT (aminomethyltransferase)
- AMZ2 (archaelysin family metallopeptidase 2)
- ANKRD12 (ankyrin repeat domain 12)
- ANO10 (anoctamin 10)
- ASAP2 (ArfGAP with SH3 domain, ankyrin repeat and PH domain 2)
- ASRGL1 (asparaginase and isoaspartyl peptidase 1)
- ATN1 (atrophin 1)
- BTF3P11 (basic transcription factor 3 pseudogene 11)
- C11orf71 (chromosome 11 open reading frame 71)
- C2CD2L (C2CD2 like)
- C2CD5 (C2 calcium dependent domain containing 5)
- C5 (complement C5)
- CAPN10 (calpain 10)
- CBLL1 (Cbl proto-oncogene like 1)
- CCDC59 (coiled-coil domain containing 59)
- CCDC92 (coiled-coil domain containing 92)
- CCT8 (chaperonin containing TCP1 subunit 8)
- CD44 (CD44 molecule (IN blood group))
- CD81 (CD81 molecule)
- CDH3 (cadherin 3)
- CDHR1 (cadherin related family member 1)
- CDK4 (cyclin dependent kinase 4)
- CFH (complement factor H)
- CLN3 (CLN3 lysosomal/endosomal transmembrane protein, battenin)
- COL1A1 (collagen type I alpha 1 chain)
- COPS8 (COP9 signalosome subunit 8)
- CPNE6 (copine 6)
- CTTN (cortactin)
- DARS1 (aspartyl-tRNA synthetase 1)
- DCAF6 (DDB1 and CUL4 associated factor 6)
- DSG2 (desmoglein 2)
- DTL (denticleless E3 ubiquitin protein ligase adapter)
- DUSP26 (dual specificity phosphatase 26)
- EDA (ectodysplasin A)
- ENTREP3 (endosomal transmembrane epsin interactor 3)
- EP300 (EP300 lysine acetyltransferase)
- ERLIN1 (ER lipid raft associated 1)
- FAH (fumarylacetoacetate hydrolase)
- FBXL12 (F-box and leucine rich repeat protein 12)
- FKBP4 (FKBP prolyl isomerase 4)
- FOXN1 (forkhead box N1)
- FRZB (frizzled related protein)
- FTSJ1 (FtsJ RNA 2'-O-methyltransferase 1)
- GHRHR (growth hormone releasing hormone receptor)
- GLRX (glutaredoxin)
- GRB7 (growth factor receptor bound protein 7)
- GREM2 (gremlin 2, DAN family BMP antagonist)
- GRID2 (glutamate ionotropic receptor delta type subunit 2)
- GRIK1 (glutamate ionotropic receptor kainate type subunit 1)
- GUCY1B1 (guanylate cyclase 1 soluble subunit beta 1)
- GUCY1B2 (guanylate cyclase 1 soluble subunit beta 2 (pseudogene))
- HECW1 (HECT, C2 and WW domain containing E3 ubiquitin protein ligase 1)
- HGF (hepatocyte growth factor)
- HNRNPA3 (heterogeneous nuclear ribonucleoprotein A3)
- HUS1 (HUS1 checkpoint clamp component)
- INVS (inversin)
- KANSL1L (KAT8 regulatory NSL complex subunit 1 like)
- MAP2K2 (mitogen-activated protein kinase kinase 2)
- MEIS3P1 (Meis homeobox 3 pseudogene 1)
- MSX1 (msh homeobox 1)
- MTMR7 (myotubularin related protein 7)
- NAXD (NAD(P)HX dehydratase)
- NBR1 (NBR1 autophagy cargo receptor)
- NCR3 (natural cytotoxicity triggering receptor 3)
- NOL7 (nucleolar protein 7)
- NOTCH1 (notch receptor 1)
- OR10J1 (olfactory receptor family 10 subfamily J member 1)
- PLK1 (polo like kinase 1)
- PPFIBP1 (PPFIB scaffold protein 1)
- PRCP (prolylcarboxypeptidase)
- PTK2B (protein tyrosine kinase 2 beta)
- PWP1 (PWP1 homolog, endonuclein)
- PYCR1 (pyrroline-5-carboxylate reductase 1)
- SLC27A3 (solute carrier family 27 member 3)
- STK10 (serine/threonine kinase 10)
- TNFRSF11B (TNF receptor superfamily member 11b)
- TRIM13 (tripartite motif containing 13)
- URI1 (URI1 prefoldin like chaperone)
- USP22 (ubiquitin specific peptidase 22)

Down-regulated or lower (76):
ABCA5, ABCA6, ABHD2, ADAMTS7, AK2, AKR1B1, ALX3, AMDHD2, ANO1, APBB2, AQP1, ARHGAP19, ARHGAP22, ARHGAP26, ARHGAP35, ATXN7L1, AURKA, BAHCC1, BCR, BHLHE40, C2, CAPRIN1, CARMIL1, CD55, CD84,
CDC40, CDV3, CLDN7, CLN5, CYLD, CYP21A2, CYP3A7, DDX17, DNAI2, DNAL4, DNTTIP2, DPP6, DSCC1, DTNB, EIF4E2, EIF4EBP2, ERAP1, FAM149B1, FGA, G3BP1, GABRA4, GDI2, GYPA, HBB, HCG4B,
HLA-DMA, HOMER2, IFNA2, IL18RAP, IPO9, LAMP5, LINC00652, LINC01565, LLPH, LPGAT1, LRP10, NOLC1, PAXBP1, PHGDH, PRPF18, RAI14, RSRP1, SH3BP5, SMNDC1, URI1, UTP25, XBP1, YJU2, ZNF821, ZNF83,
ZNF862
